CRCGN017_MCF10A.TP53.M_24H:J24
Homo sapiens, Harmonizome dataset Carcinogenome Chemical Perturbation Carcinogenicity Signatures

pregnenolone 11.57 um perturbation at 24 h in MCF10A.TP53.M (Carcinogenome)

Set type: small molecule perturbation
Association: gene-small molecule perturbation associations by differential expression of gene following small molecule perturbation
Measurement: gene expression by L1000 assay

Increased expression (48):
- SNAP25 (synaptosome associated protein 25)
- STMN2 (stathmin 2)
- CCP110 (centriolar coiled-coil protein 110)
- NSG2 (neuronal vesicle trafficking associated 2)
- AGR2 (anterior gradient 2, protein disulphide isomerase family member)
- NEFM (neurofilament medium chain)
- SYT1 (synaptotagmin 1)
- OLFM1 (olfactomedin 1)
- SV2B (synaptic vesicle glycoprotein 2B)
- NEFH (neurofilament heavy chain)
- RBFOX1 (RNA binding fox-1 homolog 1)
- GNG3 (G protein subunit gamma 3)
- GPER1 (G protein-coupled estrogen receptor 1)
- SLC17A6 (solute carrier family 17 member 6)
- ATP1A3 (ATPase Na+/K+ transporting subunit alpha 3)
- NEFL (neurofilament light chain)
- SYN1 (synapsin I)
- SLC12A5 (solute carrier family 12 member 5)
- CARTPT (CART prepropeptide)
- SNAP91 (synaptosome associated protein 91)
- GABRA1 (gamma-aminobutyric acid type A receptor subunit alpha1)
- TAGLN3 (transgelin 3)
- RPH3A (rabphilin 3A)
- SH3GL2 (SH3 domain containing GRB2 like 2, endophilin A1)
- NMNAT2 (nicotinamide nucleotide adenylyltransferase 2)
- NPTX1 (neuronal pentraxin 1)
- CHGB (chromogranin B)
- VSNL1 (visinin like 1)
- SULT4A1 (sulfotransferase family 4A member 1)
- GABRG2 (gamma-aminobutyric acid type A receptor subunit gamma2)
- ELAVL4 (ELAV like RNA binding protein 4)
- TAC1 (tachykinin precursor 1)
- LGI1 (leucine rich glioma inactivated 1)
- NSF (N-ethylmaleimide sensitive factor, vesicle fusing ATPase)
- SNCB (synuclein beta)
- INA (internexin neuronal intermediate filament protein alpha)
- SV2C (synaptic vesicle glycoprotein 2C)
- ATP6V1G2 (ATPase H+ transporting V1 subunit G2)
- RUNDC3A (RUN domain containing 3A)
- SPECC1L (sperm antigen with calponin homology and coiled-coil domains 1 like)
- DIRAS2 (DIRAS family GTPase 2)
- ZIC1 (Zic family zinc finger 1)
- SYP (synaptophysin)
- CACNB2 (calcium voltage-gated channel auxiliary subunit beta 2)
- ACTL6B (actin like 6B)
- PDYN (prodynorphin)
- IFT57 (intraflagellar transport 57)
- POLE2 (DNA polymerase epsilon 2, accessory subunit)

Decreased expression (18):
- KDM3A (lysine demethylase 3A)
- POLR2I (RNA polymerase II subunit I)
- PIH1D1 (PIH1 domain containing 1)
- JMJD6 (jumonji domain containing 6, arginine demethylase and lysine hydroxylase)
- CYCS (cytochrome c, somatic)
- NSDHL (NAD(P) dependent 3-beta-hydroxysteroid dehydrogenase NSDHL)
- CD81 (CD81 molecule)
- THAP11 (THAP domain containing 11)
- MSMO1 (methylsterol monooxygenase 1)
- G3BP1 (G3BP stress granule assembly factor 1)
- RRAGD (Ras related GTP binding D)
- VPREB1 (V-set pre-B cell surrogate light chain 1)
- CBR3 (carbonyl reductase 3)
- LIN37 (lin-37 DREAM MuvB core complex component)
- CETN2 (centrin 2)
- NMRK2 (nicotinamide riboside kinase 2)
- SEC61G (SEC61 translocon subunit gamma)
- DNASE1L1 (deoxyribonuclease 1 like 1)
